Experiment: PITX2 KO MOUSE GSE50399 CREEDSID GENE 3059 UP
Species: Mus musculus (genes given as human orthologs)
Database: ChEA3 benchmark signatures
Content: genes that go up after a single transcription factor is knocked out, knocked down or overexpressed (GEO study)

Genes (213):
DNAJA1, NDUFA11, STARD10, UBA52, HSPD1, NDUFV1, NME2, IRS1, SLCO3A1, ITM2B, SGK1, PIM3, COX5B, COX5A, LPL, HSP90AA1, LAMP1, HERPUD1, TALDO1, CYP2E1, FASN, PCCA, BNIP3, CS, TPT1,
HADHB, SUCLG1, MDH2, KLF9, SOX18, HSPA5, APP, HSPH1, UQCRB, APOE, MDH1, NDUFB9, RHOBTB1, ACAA2, GAPDH, SLN, HADH, RPS27A, MNDA, B2M, ECH1, ACADM, VDAC2, ACADVL, AMD1,
HSPB1, PSMA2, MICOS10, RPS26, ATP5F1D, RCAN2, GPX3, SDHB, CPT2, SLC25A20, RPS2, MYL4, RBP7, ANK1, NDUFS5, PRDX5, RPL23, TKT, PRDX3, FHL2, HSPA1B, NDUFA13, TXNIP, PLBD1, H19,
SERPING1, DDIT4, ENO3, MRPL39, SPTAN1, MYOZ2, CISH, RETREG1, MGST1, CYC1, PLN, RABGGTB, CIDEA, TSPAN3, TAGLN, SFR1, CTSS, BPIFA1, NUDT4, PSMA7, ECI1, ASB11, TMA7, YBX1, RPL26,
PGK1, ACO2, DLD, PLPP3, PPA1, CALR, MGLL, SCGB3A2, COX7C, HHATL, RPL3L, ACTC1, CACYBP, MYH6, SCGB1A1, MYZAP, NDUFS1, ZBTB16, RPL8, H2BC13, IDH3A, H3-3A, ADIPOQ, DSTN, CYCS,
SLC25A4, HINT1, ABCC9, SUCLA2, TESC, SDHC, RHEB, COX4I1, UBC, FDX1, NDUFA10, ANKRD1, COX6B1, ATP5PD, TACC2, MRPL22, ATP5F1A, PPARGC1A, RGS2, MB, PLIN4, FABP4, NFKBIA, PYURF, CLK1,
MAP1LC3A, MAOB, SGCG, RPLP0, NOCT, TTN, NPPA, DBI, LPIN1, GOT1, OGDH, ACYP2, HRC, GRB14, NDUFV3, PAM, CREG1, NDUFB8, HSPB6, ATP2A2, DCN, PNP, MYBPHL, OGN, NDUFV2,
TMX1, COQ2, TECRL, NDUFS8, C1QBP, OAZ1, CFD, CMYA5, TMOD1, RPL5, UCP1, ATP5MC1, SLC38A2, RPLP2, CKM, ATP5MC3, HSD11B1, CDKN1A, MYL2, ACTA2, MYL3, DDX3Y, PDK4, C3, APOO,
HNRNPAB, ANGPTL4, PIGP, ACADL, PSMD14, PLIN5, MYL9, TMEM230, CKMT2, UQCRFS1, NDUFB3, ATP5F1C, SNRK
